# BRD-K69840642_HDAC6 inhibitor ISOX_SKMEL28_6.0_h_10.0_um

Organism: Homo sapiens
Source: Harmonizome dataset LINCS L1000 CMAP Signatures of Differentially Expressed Genes for Small Molecules
Set type: small molecule perturbation
Association: gene-small molecule associations by differential expression of gene following small molecule perturbation
Measurement: gene expression by L1000 assay

Increased expression (83):
1060P11.3, ABAT, ABCB1, ABCG2, ADCY9, AKAP13, AKR1B10, ARHGAP29, ASMTL, ATP1B1, BIRC3, CA2, CAMK2N1, CAP2, CDKN1A, CLDND1, COL4A5, COTL1, CPE, DNAJB1, DSP, EEF1A2, EFNB2, EGR1, EPAS1,
FGB, FGG, FNBP1L, GLRX, HBB, HERC5, HMOX1, HSPA1A, HSPA2, ICAM1, IER5, IFI27, IFIT1, IFT57, IL17RB, IL32, ITGA3, ITM2A, KCTD12, LDOC1, LSR, MAOB, MAST2, MLF1, MN1,
MX1, MYBPC1, NEB, NELL2, NHERF1, PALLD, PAM, PAPSS2, PEG10, PROM1, PTP4A3, RAB11FIP1, RBP1, RBPMS, RGCC, RGS16, RNF128, RRAS2, SEL1L3, SERPINB9, SLC12A2, SLC38A1, SMYD3, SPINK2, STAT1,
TIMP3, TIPARP, TM4SF4, TPD52L1, TRPS1, VAMP1, WDTC1, ZBTB16

Decreased expression (79):
UBE2E3, PPP2R3C, VAT1, CDK5R1, EXOSC4, GPNMB, MAP4K4, PTPRZ1, KRT10, AP1S2, CDKN1B, TRIM2, ST6GALNAC2, CYP4B1, CLTC, ZMYND8, CD24, TLCD3A, BHLHE41, PDE4DIP, PLK1, CTSH, RFC2, SLC2A10, KEAP1,
STAT6, AURKA, RTN4, NUSAP1, FXYD3, TRIB2, MLPH, HMGA2, ZFP36L2, BEX1, GSTO1, TSPAN8, ID3, FABP7, MYC, KRT5, EIF2S3, CHL1, DCLK1, CBR3, SCGB2A1, LMNB1, SUMO3, IDH1, GYG2,
QDPR, CELF2, ATF1, SRPX, SCYL3, CCL18, PSCA, IKZF1, AQP3, PTX3, CAPN3, SH3BP4, PAN2, SNAI2, FSTL1, MFAP5, TCN1, MLANA, TGFBR2, DKK1, HAS2, PARP2, TNC, MOK, KRT14,
SORD, SLC27A3, SPTBN1, LTF
